LJP007 HCC515 24H-NVP-BGT226-0.37
Homo sapiens, Enrichr library LINCS L1000 Chem Pert

Set type: genes differentially expressed after treatment with a drug or compound
Resource: https://clue.io/

Up-regulated or higher (138):
- ACACB (acetyl-CoA carboxylase beta)
- AKR1C3 (aldo-keto reductase family 1 member C3)
- AMDHD2 (amidohydrolase domain containing 2)
- APOD (apolipoprotein D)
- ARID4B (AT-rich interaction domain 4B)
- ATF4 (activating transcription factor 4)
- AZU1 (azurocidin 1)
- BAG1 (BAG cochaperone 1)
- BHLHE41 (basic helix-loop-helix family member e41)
- BPI (bactericidal permeability increasing protein)
- C1RL (complement C1r subcomponent like)
- CAMLG (calcium modulating ligand)
- CAPN3 (calpain 3)
- CCNB1IP1 (cyclin B1 interacting protein 1)
- CCNG2 (cyclin G2)
- CD52 (CD52 molecule)
- CDKN1B (cyclin dependent kinase inhibitor 1B)
- CDKN1C (cyclin dependent kinase inhibitor 1C)
- CITED2 (Cbp/p300 interacting transactivator with ED-rich tail 2)
- CLTA (clathrin light chain A)
- COL10A1 (collagen type X alpha 1 chain)
- COL2A1 (collagen type II alpha 1 chain)
- CPD (carboxypeptidase D)
- CREBL2 (cAMP responsive element binding protein like 2)
- CRISP3 (cysteine rich secretory protein 3)
- CTDSP2 (CTD small phosphatase 2)
- CTSA (cathepsin A)
- CTSD (cathepsin D)
- CYB5R1 (cytochrome b5 reductase 1)
- CYP1B1 (cytochrome P450 family 1 subfamily B member 1)
- DCTN2 (dynactin subunit 2)
- DDIT3 (DNA damage inducible transcript 3)
- DEFA4 (defensin alpha 4)
- DNAJB2 (DnaJ heat shock protein family (Hsp40) member B2)
- DUSP1 (dual specificity phosphatase 1)
- DUSP3 (dual specificity phosphatase 3)
- EGR1 (early growth response 1)
- EIF4B (eukaryotic translation initiation factor 4B)
- ELANE (elastase, neutrophil expressed)
- ENO2 (enolase 2)
- ESYT1 (extended synaptotagmin 1)
- EVI2A (ecotropic viral integration site 2A)
- F13A1 (coagulation factor XIII A chain)
- FKBP1B (FKBP prolyl isomerase 1B)
- FOXO3 (forkhead box O3)
- FOXO4 (forkhead box O4)
- FXYD2 (FXYD domain containing ion transport regulator 2)
- GAB2 (GRB2 associated binding protein 2)
- GADD45A (growth arrest and DNA damage inducible alpha)
- GCC2 (GRIP and coiled-coil domain containing 2)
- GNPDA1 (glucosamine-6-phosphate deaminase 1)
- GOLGB1 (golgin B1)
- GPNMB (glycoprotein nmb)
- GPX1 (glutathione peroxidase 1)
- GRN (granulin precursor)
- H1-0 (H1.0 linker histone)
- HBP1 (HMG-box transcription factor 1)
- HMG20B (high mobility group 20B)
- HMOX1 (heme oxygenase 1)
- HNMT (histamine N-methyltransferase)
- HSD17B11 (hydroxysteroid 17-beta dehydrogenase 11)
- ICAM1 (intercellular adhesion molecule 1)
- IDS (iduronate 2-sulfatase)
- IGF1R (insulin like growth factor 1 receptor)
- IL6R (interleukin 6 receptor)
- IRS2 (insulin receptor substrate 2)
- KDM3A (lysine demethylase 3A)
- KLF6 (KLF transcription factor 6)
- KLF7 (KLF transcription factor 7)
- KLHL21 (kelch like family member 21)
- KLHL24 (kelch like family member 24)
- KYNU (kynureninase)
- LETMD1 (LETM1 domain containing 1)
- LIMS1 (LIM zinc finger domain containing 1)
- LOC388796
- MAFF (MAF bZIP transcription factor F)
- MCOLN1 (mucolipin TRP cation channel 1)
- MICB (MHC class I polypeptide-related sequence B)
- MMP14 (matrix metallopeptidase 14)
- MMP9 (matrix metallopeptidase 9)
- NDRG1 (N-myc downstream regulated 1)
- NEAT1 (nuclear paraspeckle assembly transcript 1)
- NEU1 (neuraminidase 1)
- NONO (non-POU domain containing octamer binding)
- NPC1 (NPC intracellular cholesterol transporter 1)
- NPC2 (NPC intracellular cholesterol transporter 2)
- NPIPA1 (nuclear pore complex interacting protein family member A1)
- NUPR1 (nuclear protein 1, transcriptional regulator)
- OGA (O-GlcNAcase)
- OPTN (optineurin)
- OS9 (OS9 endoplasmic reticulum lectin)
- P2RX4 (purinergic receptor P2X 4)
- PAN2 (poly(A) specific ribonuclease subunit PAN2)
- PHYH (phytanoyl-CoA 2-hydroxylase)
- PKD1P1 (polycystin 1, transient receptor potential channel interacting pseudogene 1)
- PLA1A (phospholipase A1 member A)
- PLAAT3 (phospholipase A and acyltransferase 3)
- PNMA2 (PNMA family member 2)
- POLR2L (RNA polymerase II, I and III subunit L)
- RAB13 (RAB13, member RAS oncogene family)
- RAB29 (RAB29, member RAS oncogene family)
- RAB4A (RAB4A, member RAS oncogene family)
- RAD9A (RAD9 checkpoint clamp component A)
- RBKS (ribokinase)
- RELB (RELB proto-oncogene, NF-kB subunit)
- RETREG2 (reticulophagy regulator family member 2)
- RIOK3 (RIO kinase 3)
- RPL31 (ribosomal protein L31)
- RPL36 (ribosomal protein L36)
- RRAGC (Ras related GTP binding C)
- RRAGD (Ras related GTP binding D)
- SAT1 (spermidine/spermine N1-acetyltransferase 1)
- SCNN1A (sodium channel epithelial 1 subunit alpha)
- SFRP4 (secreted frizzled related protein 4)
- SHC1 (SHC adaptor protein 1)
- SLC16A6 (solute carrier family 16 member 6)
- SLC35E3 (solute carrier family 35 member E3)
- SNHG32 (small nucleolar RNA host gene 32)
- SPRED2 (sprouty related EVH1 domain containing 2)
- SQSTM1 (sequestosome 1)
- SRD5A1 (steroid 5 alpha-reductase 1)
- STX1A (syntaxin 1A)
- SULT1A1 (sulfotransferase family 1A member 1)
- SULT1C2 (sulfotransferase family 1C member 2)
- SYNE2 (spectrin repeat containing nuclear envelope protein 2)
- SYNE3 (spectrin repeat containing nuclear envelope family member 3)
- TAF1D (TATA-box binding protein associated factor, RNA polymerase I subunit D)
- TMPRSS3 (transmembrane serine protease 3)
- TMT1A (thiol methyltransferase 1A)
- TPP1 (tripeptidyl peptidase 1)
- TSC22D3 (TSC22 domain family member 3)
- TSPAN31 (tetraspanin 31)
- TSPAN4 (tetraspanin 4)
- TTC17 (tetratricopeptide repeat domain 17)
- UAP1L1 (UDP-N-acetylglucosamine pyrophosphorylase 1 like 1)
- UBXN7 (UBX domain protein 7)
- VAT1 (vesicle amine transport 1)
- WASHC4 (WASH complex subunit 4)

Down-regulated or lower (122):
RCAN2, CCND2, ID1, TFDP1, KRT13, TAGLN2, ARL4C, NAT1, PHGDH, CCNA2, ALDH1A1, CLCA4, SPARC, JCHAIN, SCRG1, SLC7A5, LRRN3, NR1H2, NR4A2, PNP, SFRP1, COL3A1, IGHM, MALL, S100A7,
YWHAE, DKK1, SPRR3, PDE4B, SORD, IGKV4-1, TM4SF1, TYRP1, PPIC, LMNB1, KRT19, CCL2, TFRC, FABP5, PRMT1, ITM2A, GATA6, RFC3, H2AX, IGHD, CCNB1, NME4, EPHA3, KLF4, ATP1B1,
MCM3, EFEMP1, RIOX2, FERMT1, G3BP1, CSE1L, HNRNPAB, NES, CEACAM7, GALNT3, TNC, SRM, GPM6A, KCTD12, PLP1, LOXL2, NOLC1, ZFP36L2, PTPRZ1, GJA1, LUM, CD36, GAD1, PI3, CDC42,
ANOS1, ID3, MPZL2, SLC5A6, AREG, ME1, FABP1, PDLIM1, IGL, GINS1, FILIP1L, DUOX2, SIK1, C1QBP, GTF2A2, MGP, ECI2, TUBG1, RGS2, GSTA4, CYTL1, ALDH5A1, NLGN4X, LGALS3BP, DSP,
PSD3, PCCB, DDIT4, HEPH, MYCBP, PLOD2, FXYD5, PAICS, DMD, PIP5K1B, MRPL39, MCM6, RGS4, TMPO, NEBL, EDNRB, GPM6B, EIF4E, PCNA, TSPAN13, PDGFRA, CTBP1
